# DOK1

Organism: Homo sapiens
Source: Harmonizome dataset CM4AI KOLF21J CRISPRi Gene Perturbation Atlas
Set type: gene perturbation
Association: gene-gene perturbation associations by differential expression of gene A following perturbation of gene B
Measurement: gene expression by RNA-seq

docking protein 1, 62kDa (downstream of tyrosine kinase 1). The protein encoded by this gene is part of a signal transduction pathway downstream of receptor tyrosine kinases. The encoded protein is a scaffold protein that helps form a platform for the assembly of multiprotein signaling complexes. Two transcript variants encoding different isoforms have been found for this gene. [provided by RefSeq, Oct 2010] (NCBI Entrez Gene Database, 1796)

Increased expression (264):
B3GNT4, POTEI, FITM1, LPAR5, ADGRF5, CATSPERT, CCL25, CLIP4, LYG2, DEPDC7, GTSF1, SHC4, OR2B6, TTC36, LRRC61, CNTN2, RGPD8, RBP4, ASMT, SERPINC1, NKPD1, SHBG, SHE, GRIK5, FRMPD2,
MOV10L1, GPR149, CDK20, FXYD2, KIF1C-AS1, CFAP126, PEAR1, C6orf58, GIMAP4, SDR9C7, EZHIP, MINDY4B, SLC23A3, ANKRD34A, SLC4A9, ABHD16B, ZNF98, SLC46A2, H2BW2, IGFL3, KLRK1, CYP2A13, SPINK6, ADRB2, PCDHB7,
HOATZ, OR52P1, C20orf204, GUCY2F, OCM2, CLEC5A, TMEM82, SOWAHB, DNASE1L2, ADAT3, CSNK2A2IP, SPATA31G1, BMP5, CIMAP2, SPEGNB, MS4A15, C10orf143, FAM221B, TRPV3, BAAT, ZNF556, GNAT3, SPDYE9, EXOC1L, C9orf152,
SLC39A14, ADGRE1, CEACAM8, KRT86, NPFF, RSRP1, ADGRG1, CENPP, DMBX1, ELOVL3, FCER2, ARC, OR51B5, FOXN4, GDF6, OR1C1, TREX2, ASB9, SCAMP1, SMTNL1, FAM228A, HTR3C, TUBA4B, CSF1, WDR93,
CKM, FCGR2A, SCN10A, SLC22A16, MYO7B, LRRD1, PARP3, NR1H4, CARD10, SCGN, CFAP157, GPR55, CTRC, SLC22A10, PLPPR5, VMA21, GGTA1, TNFRSF18, GK3, ANKRD40CL, C5orf58, DMP1, CAPN14, RTCA, U2AF2,
CTRL, ZAP70, KIF4B, OXGR1, CTAGE15, EFCAB3, GPR12, AQP4, NOX1, CYP2A6, C2orf66, PRM1, NIPAL4, DNAJB13, CCDC152, SLFN12L, IL12B, CEACAM16, CHRFAM7A, KRT19, TBPL2, GBA3, LRRC32, PCDHGB5, PCDHGB2,
SCN11A, APOC4, GABRR1, PRH2, CSDC2, ALDH3A1, TSPAN16, RIN1, CITED1, PCDHAC2, ABI3, CCDC70, SLC18A3, TSPYL6, MESP1, POU2AF1, C2CD4B, ANKFN1, CLEC18C, IL11, TEX19, CER1, SLC22A24, PRPH, PRR35,
CHST5, AGR3, IRX5, FAM110D, FAM181B, TNFSF4, STEAP4, TMEM45B, MSLN, LRRC31, CACNG3, DUS1L, DKK2, HIGD1C, ANXA2R, CCNO, IL18R1, PSD4, PPP1R3G, ASCL1, DNAAF2, ADIRF, GYS2, WIZ, C2orf78,
SLITRK1, ABCA12, NUTM2D, SCN3A, GLT6D1, LRRC74A, TRPM8, TSPAN9, TSPAN18, SLC45A4, MTHFD2, RRP36, SPRY3, GALNT10, VPS26B, ACVR2A, SLC47A1, STIL, HADHA, APMAP, SNED1, DCAF6, YWHAG, KLF12, COQ8B,
ARHGAP35, SERGEF, TMED1, P3H1, CLTB, DEDD2, HUNK, UTP18, THOP1, LAPTM4A, RAVER2, MBNL1, H2BC5, SYNE4, DNAJC1, UBE2K, ODAD2, PRPF40B, CHAF1A, UBXN2B, ALDH7A1, ANKRD54, SSBP2, VPS13C, PSAP,
PPP1R1B, PRRG2, ZNF215, GCNT7, TRIT1, NFKB1, NSG1, TUBB4A, RTN2, SVIL, LPP, SPTLC1, TOMM6, CCDC32

Decreased expression (138):
- CCR5AS (CCR5 antisense RNA)
- CFAP410 (cilia and flagella associated protein 410)
- LSM11 (LSM11, U7 small nuclear RNA associated)
- ANGPT2 (angiopoietin 2)
- CTF1 (cardiotrophin 1)
- GLYATL2 (glycine-N-acyltransferase like 2)
- ZNF135 (zinc finger protein 135)
- CTPS2 (CTP synthase 2)
- ZNF57 (zinc finger protein 57)
- ANKAR (ankyrin and armadillo repeat containing)
- CLCN4 (Cl-/H+ antiporter 4)
- PGGT1B (protein geranylgeranyltransferase type I subunit beta)
- SPDYA (speedy/RINGO cell cycle regulator family member A)
- LTB4R (leukotriene B4 receptor)
- DDX60L (DExD/H-box 60 like)
- MAFA (MAF bZIP transcription factor A)
- GSK3A (glycogen synthase kinase 3 alpha)
- NUBPL (NUBP iron-sulfur cluster assembly factor, mitochondrial)
- FAS (Fas cell surface death receptor)
- TPH2 (tryptophan hydroxylase 2)
- PFKFB2 (6-phosphofructo-2-kinase/fructose-2,6-biphosphatase 2)
- PLBD1 (phospholipase B domain containing 1)
- CYB5R2 (cytochrome b5 reductase 2)
- KCNIP2 (potassium voltage-gated channel interacting protein 2)
- ANKRD18A (ankyrin repeat domain 18A)
- LIF (LIF interleukin 6 family cytokine)
- GOLGB1 (golgin B1)
- LYST (lysosomal trafficking regulator)
- KLHL18 (kelch like family member 18)
- THAP9 (THAP domain containing 9)
- TLCD4 (TLC domain containing 4)
- NRIP2 (nuclear receptor interacting protein 2)
- ZNF440 (zinc finger protein 440)
- UBE2H (ubiquitin conjugating enzyme E2 H)
- SUSD3 (sushi domain containing 3)
- SEPTIN4 (septin 4)
- WDR62 (WD repeat domain 62)
- CACNG6 (calcium voltage-gated channel auxiliary subunit gamma 6)
- KRT10 (keratin 10)
- CCDC191 (coiled-coil domain containing 191)
- TSSK6 (testis specific serine kinase 6)
- ARHGEF15 (Rho guanine nucleotide exchange factor 15)
- RASA4B (RAS p21 protein activator 4B)
- UPB1 (beta-ureidopropionase 1)
- ELF4 (E74 like ETS transcription factor 4)
- FGF23 (fibroblast growth factor 23)
- TRIM17 (tripartite motif containing 17)
- SPX (spexin hormone)
- KLLN (killin, p53 regulated DNA replication inhibitor)
- RAB19 (RAB19, member RAS oncogene family)
- DNAI2 (dynein axonemal intermediate chain 2)
- OR52N2 (olfactory receptor family 52 subfamily N member 2)
- NKAP (NFKB activating protein)
- OPRM1 (opioid receptor mu 1)
- STYXL2 (serine/threonine/tyrosine interacting like 2)
- KLK4 (kallikrein related peptidase 4)
- KLHL10 (kelch like family member 10)
- TMT1B (thiol methyltransferase 1B)
- CSP2 (CS pseudogene 2)
- TSNAXIP1 (translin associated factor X interacting protein 1)
- EBF1 (EBF transcription factor 1)
- PRG4 (proteoglycan 4)
- C17orf107 (chromosome 17 open reading frame 107)
- C6orf118 (chromosome 6 open reading frame 118)
- PPP1R3B (protein phosphatase 1 regulatory subunit 3B)
- MAP1LC3C (microtubule associated protein 1 light chain 3 gamma)
- STARD7 (StAR related lipid transfer domain containing 7)
- ZSCAN23 (zinc finger and SCAN domain containing 23)
- MT2A (metallothionein 2A)
- SLC71A2 (solute carrier family 71 member 2)
- CAV2 (caveolin 2)
- CNRIP1 (cannabinoid receptor interacting protein 1)
- CDX4 (caudal type homeobox 4)
- IRAK1BP1 (interleukin 1 receptor associated kinase 1 binding protein 1)
- FZD5 (frizzled class receptor 5)
- PIP5K1B (phosphatidylinositol-4-phosphate 5-kinase type 1 beta)
- ADPGK (ADP dependent glucokinase)
- ATXN7L3B (ataxin 7 like 3B)
- YRDC (yrdC N6-threonylcarbamoyltransferase domain containing)
- MVP (major vault protein)
- NPIPB2 (nuclear pore complex interacting protein family member B2)
- USP37 (ubiquitin specific peptidase 37)
- ZNF594 (zinc finger protein 594)
- MRAP (melanocortin 2 receptor accessory protein)
- PNMT (phenylethanolamine N-methyltransferase)
- AKNA (AT-hook transcription factor)
- DYNLT5 (dynein light chain Tctex-type family member 5)
- NACC1 (nucleus accumbens associated 1)
- E2F2 (E2F transcription factor 2)
- HEY2 (hes related family bHLH transcription factor with YRPW motif 2)
- SNAP23 (synaptosome associated protein 23)
- AGA (aspartylglucosaminidase)
- TNFAIP1 (TNF alpha induced protein 1)
- ISOC2 (isochorismatase domain containing 2)
- ZNF432 (zinc finger protein 432)
- CALM2 (calmodulin 2)
- NEXN (nexilin F-actin binding protein)
- PRELID3B (PRELI domain containing 3B)
- MINDY4 (MINDY lysine 48 deubiquitinase 4)
- CDH7 (cadherin 7)
- PDCD7 (programmed cell death 7)
- COX4I1 (cytochrome c oxidase subunit 4I1)
- CDK3 (cyclin dependent kinase 3)
- VCPIP1 (valosin containing protein interacting protein 1)
- CD37 (CD37 molecule)
- ZFAND1 (zinc finger AN1-type containing 1)
- ZNF48 (zinc finger protein 48)
- GPR3 (G protein-coupled receptor 3)
- ARPC5L (actin related protein 2/3 complex subunit 5 like)
- LCP1 (lymphocyte cytosolic protein 1)
- WDR24 (WD repeat domain 24)
- ATP7B (ATPase copper transporting beta)
- SPRED2 (sprouty related EVH1 domain containing 2)
- KTI12 (KTI12 chromatin associated homolog)
- DPEP3 (dipeptidase 3)
- STUB1 (STIP1 homology and U-box containing protein 1)
- SLC25A20 (solute carrier family 25 member 20)
- DOK3 (docking protein 3)
- MRPL11 (mitochondrial ribosomal protein L11)
- PRDX4 (peroxiredoxin 4)
- HSPE1 (heat shock protein family E (Hsp10) member 1)
- DPH2 (diphthamide biosynthesis 2)
- SLFN12 (schlafen family member 12)
- MORN3 (MORN repeat containing 3)
- MICAL3 (microtubule associated monooxygenase, calponin and LIM domain containing 3)
- CDK5RAP1 (CDK5RAP1 mitochondrial tRNA methylthiotransferase)
- SLC7A1 (solute carrier family 7 member 1)
- GNB5 (G protein subunit beta 5)
- KPNA2 (karyopherin subunit alpha 2)
- KLF7 (KLF transcription factor 7)
- MAEA (macrophage erythroblast attacher, E3 ubiquitin ligase)
- VCF2 (VCP nuclear cofactor family member 2)
- CAPZA1 (capping actin protein of muscle Z-line subunit alpha 1)
- PDE9A (phosphodiesterase 9A)
- DAZL (deleted in azoospermia like)
- ARLN (allregulin)
- ZNF736 (zinc finger protein 736)
- CAPN12 (calpain 12)
